Gene set: CPC004 HCC515 24H-ketorolac tromethamine-10.0
Species: Homo sapiens
Database: Enrichr library LINCS L1000 Chem Pert
Set type: genes differentially expressed after treatment with a drug or compound
Resource: https://clue.io/

Up-regulated or higher (86):
- ITPKC (inositol-trisphosphate 3-kinase C)
- IGSF3 (immunoglobulin superfamily member 3)
- TMEM230 (transmembrane protein 230)
- MBNL1 (muscleblind like splicing regulator 1)
- AGFG2 (ArfGAP with FG repeats 2)
- FLVCR2 (FLVCR choline and putative heme transporter 2)
- GNB1L (G protein subunit beta 1 like)
- NSUN5 (NOP2/Sun RNA methyltransferase 5)
- MAPKBP1 (mitogen-activated protein kinase binding protein 1)
- CLTB (clathrin light chain B)
- ATP6V0E1 (ATPase H+ transporting V0 subunit e1)
- GLRX3 (glutaredoxin 3)
- CDC14B (cell division cycle 14B)
- WIPF2 (WAS/WASL interacting protein family member 2)
- BTF3P11 (basic transcription factor 3 pseudogene 11)
- NRP2 (neuropilin 2)
- AGER (advanced glycosylation end-product specific receptor)
- ITGA2 (integrin subunit alpha 2)
- APOBEC3B (apolipoprotein B mRNA editing enzyme catalytic subunit 3B)
- CYTH1 (cytohesin 1)
- DUSP14 (dual specificity phosphatase 14)
- ATP5PF (ATP synthase peripheral stalk subunit F6)
- GINS2 (GINS complex subunit 2)
- KRT4 (keratin 4)
- ANP32A (acidic nuclear phosphoprotein 32 family member A)
- GNL3L (G protein nucleolar 3 like)
- LHFPL6 (LHFPL tetraspan subfamily member 6)
- COPZ2 (coat protein complex I subunit zeta 2)
- TRIM13 (tripartite motif containing 13)
- CYP1A2 (cytochrome P450 family 1 subfamily A member 2)
- CLSTN3 (calsyntenin 3)
- PHKB (phosphorylase kinase regulatory subunit beta)
- INF2 (inverted formin 2)
- HTR3A (5-hydroxytryptamine receptor 3A)
- APEH (acylaminoacyl-peptide hydrolase)
- ACAA2 (acetyl-CoA acyltransferase 2)
- BTBD2 (BTB domain containing 2)
- PCDH1 (protocadherin 1)
- EDA (ectodysplasin A)
- BIRC5 (baculoviral IAP repeat containing 5)
- DNAJA2 (DnaJ heat shock protein family (Hsp40) member A2)
- EPS15 (epidermal growth factor receptor pathway substrate 15)
- MTMR1 (myotubularin related protein 1)
- FBLN2 (fibulin 2)
- ITGA6 (integrin subunit alpha 6)
- APOBEC3A (apolipoprotein B mRNA editing enzyme catalytic subunit 3A)
- IL16 (interleukin 16)
- CACTIN (cactin, spliceosome C complex subunit)
- LGI1 (leucine rich glioma inactivated 1)
- CCKBR (cholecystokinin B receptor)
- ARFIP1 (ARF interacting protein 1)
- FOSL1 (FOS like 1, AP-1 transcription factor subunit)
- HAB1
- EHD2 (EH domain containing 2)
- AP3S2 (adaptor related protein complex 3 subunit sigma 2)
- PMVK (phosphomevalonate kinase)
- KLF3-AS1 (KLF3 antisense RNA 1)
- NOL7 (nucleolar protein 7)
- ENPP1 (ectonucleotide pyrophosphatase/phosphodiesterase 1)
- HLA-DRA (major histocompatibility complex, class II, DR alpha)
- ATIC (5-aminoimidazole-4-carboxamide ribonucleotide formyltransferase/IMP cyclohydrolase)
- ASB4 (ankyrin repeat and SOCS box containing 4)
- DUSP6 (dual specificity phosphatase 6)
- LEPR (leptin receptor)
- ATG3 (autophagy related 3)
- NPM1 (nucleophosmin 1)
- ALOX5AP (arachidonate 5-lipoxygenase activating protein)
- ADCY9 (adenylate cyclase 9)
- GPATCH1 (G-patch domain containing 1)
- LOC100499177
- ETF1 (eukaryotic translation termination factor 1)
- CNOT3 (CCR4-NOT transcription complex subunit 3)
- ITGA5 (integrin subunit alpha 5)
- SEC22A (SEC22 homolog A, vesicle trafficking protein)
- FCER1G (Fc epsilon receptor Ig)
- CHGA (chromogranin A)
- APMAP (adipocyte plasma membrane associated protein)
- CNOT8 (CCR4-NOT transcription complex subunit 8)
- ADRA1A (adrenoceptor alpha 1A)
- ATXN10 (ataxin 10)
- GNAI3 (G protein subunit alpha i3)
- PAGR1 (PAXIP1 associated glutamate rich protein 1)
- RAP2A (RAP2A, member of RAS oncogene family)
- TBC1D1 (TBC1 domain family member 1)
- C1QB (complement C1q B chain)
- LINC00115 (long independently transcribed non-coding RNA 115)

Down-regulated or lower (103):
KNOP1, ATP6V0C, BCAP29, CACYBP, MVB12B, TCERG1, KLF9, CMAS, AGPAT4, HAGH, COL11A1, ADCK2, ADAM23, ARHGAP35, ATXN2L, CDC40, RPN1, ERLIN1, ATP6V1D, PSME2, DLK2, GPATCH3, XPNPEP2, OXSM, ADK,
ADI1, BRD4, SLITRK2, LSR, CREB1, AIMP2, ABCA6, GPRASP3, GDPD5, CDV3, LINC01565, CPS1, CORO1A, SH3BP5, ADCY2, RAC2, ADAMTS7, HOXB8, EPHA3, SMC1A, PRLH, AMACR, FBXO38, NOSIP, TRAPPC6A,
CPNE6, DTNB, PXN, BTG3, CLINT1, CARMIL1, CHN2, CD84, COMT, FOLH1, SNHG20, PUF60, ST6GALNAC2, CHRNA4, DRAM1, RMC1, DEPDC5, XBP1, EHD3, CREM, CDKN2D, CA14, CLN8, CRYGC, F11R,
PROS1, AMD1, TFAP2A, COL5A1, ACAP1, PIGB, ITCH, DOCK5, GAPDH, FDFT1, ARL3, CRB1, CD36, GPR161, CLPP, COL10A1, ALDH3A2, DKK3, ACYP2, ANO1, CYP3A43, GFI1B, POLD4, CLEC4M, NR3C1,
COL16A1, BHLHE40, ABCA5
